Gene set: Fibrotic Aortic Valve Stenosis GSE71534 2
Species: Mus musculus
Database: Enrichr library RNAseq Automatic GEO Signatures Mouse
Study: GSE71534
Set type: genes differentially expressed between conditions of a GEO RNA-seq study

Up-regulated or higher (250):
Abca1, Abcc3, Abcg1, Acod1, Acp5, Actr3, Adam8, Adgre1, AI607873, Akt2-ps, Anxa1, Arhgap19, Arhgap25, Arhgap30, Arl4c, Arpc4, Art2a, Atp6v0c, Atp6v0d2, Atp6v1a, Atp6v1b2, Atp6v1c1, Atp8b4, B4galnt1, Basp1,
Bcl2a1a, Bcl2a1b, Bcl2a1d, C1qa, C1qb, C1qc, C3, C3ar1, Capg, Ccl2, Ccl22, Ccl6, Ccl9, Ccn5, Ccr5, Cd14, Cd300c2, Cd300lb, Cd300ld, Cd52, Cd53, Cd5l, Cd68, Cd86, Cdca2,
Cdk18, Ch25h, Clec2d, Clec7a, Cndp2, Col8a1, Colgalt1, Cotl1, Coxfa4l3, Csf2rb, Csf2rb2, Csprs, Cstb, Ctsa, Ctsb, Ctsc, Ctsd, Ctsl, Ctss, Ctsz, Cx3cr1, Cxcl16, Cxcl2, Cybb, Cyth4,
Dock2, Dpep2, Dusp6, Ect2, Eepd1, Efhd2, Epsti1, Fabp5, Fam53b, Fcer1g, Fcgr2b, Fcgr3, Fcgr4, Fcrl2, Fgr, Fmn1, Fn1, Ftl1, Fuca2, Fxyd7, Galnt6, Gatm, Gdf3, Glipr1, Glmp,
Gltp, Gm2a, Gm8730, Gm9625, Gna13, Gngt2, Gns, Gpnmb, Gpr137b, Grn, Gusb, Gyg1, H2-Aa, H2-Ab1, H2-DMa, H2-DMb1, H2-Eb1, H2-K1, Havcr2, Hck, Hcls1, Hexb, Hmox1, Icam1, Ifi204,
Ifi205, Ifi211, Ifi30, Il10ra, Il18bp, Il1rn, Il4ra, Il7r, Irf8, Itgam, Itgax, Itgb2, Kcnk13, Kpna2rt, Lair1, Lgals3, Lgals3bp, Lgi2, Lgmn, Lilrb4a, Lipa, Lpcat2, Lpl, Lpxn, Lrg1,
Lrrc59, Ly6a, Ly6c1, Lyz2, Man1c1, Man2b1, Mfge8, Mfsd12, Mmp12, Mmp3, Mpeg1, Ms4a6d, Ms4a7, Msr1, Psap, Myo1f, Myo1g, Naip2, Nceh1, Nckap1l, Nfasc, Npc2, Nppc, Oas1g, Oas2,
P2ry14, P2ry6, P3h1, Parvg, Pcna, Pik3cd, Pik3r5, Pira2, Pirb, Plau, Plbd1, Plcb2, Pld3, Pld4, Plin2, Pltp, Plxnc1, Pparg, Prdx1, Psmb9, Ptafr, Ptchd1, Ptgs2, Rab8b, Rassf4,
Rnf149, Rnf180, Scimp, Selp, Sla, Serpina3g, Serpina3n, Serpine2, Spp1, Sh2d1b1, Shtn1, Sirpa, Slamf7, Slc11a1, Slc15a3, Slc29a3, Slc35f6, Slc43a2, Lat2, Slfn10, Slfn2, Smoc1, Snx5, Soat1, Stac2,
Syngr1, Timp1, Tlr13, Tmem106a, Tmem132a, Tmem45a, Tnc, Tnf, Tnfaip2, Tnfrsf1b, Tnfrsf21, Lcp1, Trem2, Trgc4, Trpv2, Tuba1c, Txn1, Tyrobp, Ucp2, Ugt1a7c, Unc93b1, Vav1, Vcp-rs, Vmp1, Wfdc17

Down-regulated or lower (250):
C5ar2 Zfp950 Lyve1 Myoc Ppl Lama2 Klf12 Chrm3 Aoc3 Flrt1 Zfp287 Pcdhga12 Pclo Gm14325 Gm15712 Phgdh-ps1 Myh14 Bche Usp13 Rftn2 Ccdc61 Slc1a5 Maml2 Mas1 Ccl19-ps4
Yap1 Gm38356 9330159F19Rik Zfp1006 P3h2 Epha1 Setmar Kcnma1 Nr1d1 Dnm3 Vmn2r30 Mill2 Rasl12 Meis2 Thsd4 Cldn34c1 Tef Thrb Setbp1 Peg3 Prkaa2 Gm3883 Zfhx4 Nr1d2 Mical3
Heyl Wasf3 Cacna1g Phxr4 Pdk2 Ccl24 Fam228a Galnt17 Txnrd3 Cped1 Hcn1 Efhd1 Cers4 Sox5 Cdkl5 Dpyd Cdc50c Fam184a RP24-77E13.10 Lmntd1 Xlr3b Gm13301 Dbp Chad Lrrtm3
Gm10600 Myrip Thra GM21961 Col4a4 Col11a2 Raph1 Pcdhac2 Timd4 Cavin2 Popdc2 Cald1 Akap6 A930033H14Rik Synpo2 Tet1 Kat6b Nexn Stk32b Gm2316 Uggt2 Utp25 Gprasp1 Zbtb5 Krabd3
Cdo1 Ccdc24 Qser1 Cmya5 Svil Plce1 Gm5859 Atp1a2 Map3k10 Tshz2 Ank2 Spata31f1d Ank3 Apoe Sgtb Ppp1r9a Pelp1 Spata31f1a Pabir1 Dact3 Adnp Slc25a34 Retn Nr3c2 Bcam
Tcap Zfp772 Plcb4 Zfp420 Ccdc157 Nfia Pard3b Cytl1 Enah Sema5a Lgr5 Tmod2 Ppargc1a Smtn Colec11 Mylk Inafm1 Hlf Pkp4 Mdga1 Uaca C77370 Nptxr Kcnab1 Xk
Ecm2 Syne1 Map1a Filip1 Cd59b Optc Gm2163 Cubn Harbi1 Chic1 Anks4b Angptl7 Fmo5 Gldn 4921513I03Rik Robo2 Fbxl12 Fibin Sec16b Zfp395 Bmp3 Fat4 CT868723.1 Pcdhgb4 Hic1
Septin4 Ankrd6 4930578G10Rik Mtss2 Gm4631 Alms1 Nfat5 Zfp27 Enkur Rgma Irs1 Vamp1 Irag1 Hnrnpr Dlgap1 Gprasp2 Kcnj5 Cbr4 Cdh17 Zmym5 Plekha6 Ttc28 Ccl21f Pcsk4 Plin1
Tgtp1 Dtna 2310022A10Rik Hspb7 Gm7162 Sun2 Gnl2 Megf10 Cntln Zfp334 Scaper Gm13302 Sphkap Clec3a Sbsn Unc5c Opcml Myom1 Cap2 Adgrl1 Col8a2 Myl9 St8sia2 Wscd2 Arhgap32
Ezh1 Cep112 Bbs2 Zfp970 Pkd2 Ctf2 Osr1 Phf24 Gm29609 Gm18190 Gm6793 1700028K03Rik Cilp2 Pitpnm3 Msc Tnrc6c Hecw1 Clasrp Mylk4 Spata31f1b Mybphl Akr1c14 Actg2 Gm14391 Sptb
